Organism: Homo sapiens
Source: Harmonizome dataset LINCS L1000 CMAP Signatures of Differentially Expressed Genes for Small Molecules
Set type: small molecule perturbation
Association: gene-small molecule associations by differential expression of gene following small molecule perturbation
Measurement: gene expression by L1000 assay

Increased expression (171):
FKBP14, BAMBI, PLAU, PLOD2, TCIM, NTS, C5AR1, COL1A1, CLEC11A, IGFBP3, CST7, YRDC, LEF1, IDO1, CXCR4, CXCL8, PTN, TMSB15A, ODC1, IGFBP1, LGR5, IRF1, BTG3, TMEM45A, PMAIP1,
APOLD1, MLLT11, FCGR3B, APOC1, EMP3, C1QTNF3, TNFSF10, PAEP, ACTG2, RPL37A, RFC2, S100A2, IFITM1, STC1, HBEGF, IL11, 1060P11.3, CEMIP, H4C8, CDKN1A, SNRPE, CMAHP, EDNRA, S100A13, PDHX,
ASPN, RGS16, COXFA4L2, NR2F1, ABCC5, ENPP1, STK38L, SDC2, H2BC5, SNAI2, DUSP2, IER2, CCL4, MMP12, ACLY, TMEM259, PTPRG, EIF5A, CST1, PLK2, GLUL, NR4A1, TXNL4B, H2AC6, SERPINE2,
ATF5, C6orf62, H2BC7, ATF3, COL13A1, TXN, CITED2, MAN2B1, CSRP2, HSD17B6, CKB, PLN, RHOB, TMOD1, CXCL10, CCN2, NEFL, RGS2, TIMP3, CHI3L1, GUSBP3, FYN, DUSP1, RNF167, CDH11,
SAT1, MMP10, CLU, FST, H2BC12, CRYAB, SRPRA, PNP, THBS1, MAGEA6, ICAM1, RRAGD, MAGEA3, MS4A4A, EMX2, RPS21, TMEM158, NR4A2, RBP1, PELO, ID4, CEACAM6, SERPINF1, NDRG1, IFITM2,
CXCL14, CD55, GADD45G, GOLT1B, SOD2, GTF2B, NCF2, COL11A1, BCHE, AP1S2, ENPEP, HERC5, CD163, CCL20, VEGFA, ZFP36L2, GADD45A, DNAJB9, HMGCS1, IFITM3, JUNB, TSC22D3, H2BC12L, ID2, IL6,
BHMT2, ADAMTS1, CBR3, RCAN1, INHBA, SERPINI1, EGR1, CTH, TENT5A, GBP1, GLRX, IDI1, SLC25A4, TPP1, HSD11B1, CPE, CA11, GADD45B, HP, CYP51A1, THBS2

Decreased expression (123):
- DAG1 (dystroglycan 1)
- AHNAK (AHNAK nucleoprotein)
- GABRP (gamma-aminobutyric acid type A receptor subunit pi)
- SPARC (secreted protein acidic and cysteine rich)
- CDCA3 (cell division cycle associated 3)
- AKR1C3 (aldo-keto reductase family 1 member C3)
- NTRK2 (neurotrophic receptor tyrosine kinase 2)
- CLTA (clathrin light chain A)
- CA2 (carbonic anhydrase 2)
- MYOF (myoferlin)
- SORBS2 (sorbin and SH3 domain containing 2)
- CTBP2 (C-terminal binding protein 2)
- TACC2 (transforming acidic coiled-coil containing protein 2)
- KRT19 (keratin 19)
- CSE1L (chromosome segregation 1 like)
- TM9SF3 (transmembrane 9 superfamily member 3)
- FGFR3 (fibroblast growth factor receptor 3)
- ANXA3 (annexin A3)
- HOPX (HOP homeobox)
- SDC4 (syndecan 4)
- PSCA (prostate stem cell antigen)
- NME3 (NME/NM23 nucleoside diphosphate kinase 3)
- IGFBP7 (insulin like growth factor binding protein 7)
- LPP (LIM domain containing preferred translocation partner in lipoma)
- AKR1C2 (aldo-keto reductase family 1 member C2)
- CCNF (cyclin F)
- FAM171A1 (family with sequence similarity 171 member A1)
- ABR (ABR activator of RhoGEF and GTPase)
- HPGD (15-hydroxyprostaglandin dehydrogenase)
- SCAND1 (SCAN domain containing 1)
- KAZN (kazrin, periplakin interacting protein)
- DUSP3 (dual specificity phosphatase 3)
- ZFP36L1 (ZFP36 like 1 zinc finger CCCH-type)
- ECPAS (Ecm29 proteasome adaptor and scaffold)
- GATA3 (GATA binding protein 3)
- SEPTIN8 (septin 8)
- SLPI (secretory leukocyte peptidase inhibitor)
- PROM1 (prominin 1)
- MKI67 (marker of proliferation Ki-67)
- CCNA2 (cyclin A2)
- ATP9A (ATPase phospholipid transporting 9A)
- CENPF (centromere protein F)
- CLIC4 (CLIC family member 4)
- PRKD3 (protein kinase D3)
- GLDC (glycine decarboxylase)
- IGHD (immunoglobulin heavy constant delta)
- CPNE1 (copine 1)
- PIK3C2B (phosphatidylinositol-4-phosphate 3-kinase catalytic subunit type 2 beta)
- AKR1B10 (aldo-keto reductase family 1 member B10)
- CCNB1 (cyclin B1)
- UCHL1 (ubiquitin C-terminal hydrolase L1)
- NOTCH2 (notch receptor 2)
- PSMB8 (proteasome 20S subunit beta 8)
- ITGA6 (integrin subunit alpha 6)
- TCN1 (transcobalamin 1)
- SLC35E2B (solute carrier family 35 member E2B)
- FSTL1 (follistatin like 1)
- MGLL (monoglyceride lipase)
- NCOA6 (nuclear receptor coactivator 6)
- RNF128 (ring finger protein 128)
- MPZL2 (myelin protein zero like 2)
- KIF1B (kinesin family member 1B)
- ID1 (inhibitor of DNA binding 1)
- DYNC1H1 (dynein cytoplasmic 1 heavy chain 1)
- IGL (immunoglobulin lambda locus)
- MAPK13 (mitogen-activated protein kinase 13)
- MRPL12 (mitochondrial ribosomal protein L12)
- GLOD4 (glyoxalase domain containing 4)
- JCHAIN (joining chain of multimeric IgA and IgM)
- USP22 (ubiquitin specific peptidase 22)
- RRAS2 (RAS related 2)
- CTSH (cathepsin H)
- ADD3 (adducin 3)
- DAPK1 (death associated protein kinase 1)
- ALDH2 (aldehyde dehydrogenase 2 family member)
- DNAJB1 (DnaJ heat shock protein family (Hsp40) member B1)
- IGKC (immunoglobulin kappa constant)
- FGFR2 (fibroblast growth factor receptor 2)
- FN1 (fibronectin 1)
- LY75 (lymphocyte antigen 75)
- SMAD1 (SMAD family member 1)
- SPINK1 (serine peptidase inhibitor Kazal type 1)
- TNS3 (tensin 3)
- VDAC1 (voltage dependent anion channel 1)
- ANXA7 (annexin A7)
- SETD5 (SET domain containing 5)
- XPO7 (exportin 7)
- ARNT2 (aryl hydrocarbon receptor nuclear translocator 2)
- JPT2 (Jupiter microtubule associated homolog 2)
- CYP4B1 (cytochrome P450 family 4 subfamily B member 1)
- ACD (ACD shelterin complex subunit and telomerase recruitment factor)
- BRD7 (bromodomain containing 7)
- TMC5 (transmembrane channel like 5)
- MYH10 (myosin heavy chain 10)
- TPM1 (tropomyosin 1)
- IVNS1ABP (influenza virus NS1A binding protein)
- LGALS3BP (galectin 3 binding protein)
- APOD (apolipoprotein D)
- ANP32A (acidic nuclear phosphoprotein 32 family member A)
- MSLN (mesothelin)
- CHMP6 (charged multivesicular body protein 6)
- PLK1 (polo like kinase 1)
- ADAM10 (ADAM metallopeptidase domain 10)
- SELENOW (selenoprotein W)
- CYP3A5 (cytochrome P450 family 3 subfamily A member 5)
- IGKV4-1 (immunoglobulin kappa variable 4-1)
- PRSS2 (serine protease 2)
- CTSE (cathepsin E)
- ELF3 (E74 like ETS transcription factor 3)
- NRIP1 (nuclear receptor interacting protein 1)
- RGS13 (regulator of G protein signaling 13)
- IGKV1-5 (immunoglobulin kappa variable 1-5)
- AKR1C1 (aldo-keto reductase family 1 member C1)
- MRTFB (myocardin related transcription factor B)
- EGFR (epidermal growth factor receptor)
- NQO1 (NAD(P)H quinone dehydrogenase 1)
- OLFM4 (olfactomedin 4)
- ZNF185 (zinc finger protein 185 with LIM domain)
- IGSF3 (immunoglobulin superfamily member 3)
- EEF1A2 (eukaryotic translation elongation factor 1 alpha 2)
- ADGRG6 (adhesion G protein-coupled receptor G6)
- PLPP2 (phospholipid phosphatase 2)
- SPINT2 (serine peptidase inhibitor, Kunitz type 2)

Gene list: BRD-K21680192_mitoxantrone_BT20_24_h_3.33_um
